HD Grade 3 Markers In Human Cerebellum (HG-U133B) GSE3790
Homo sapiens, Enrichr library HDSigDB Human 2021

Study: GSE3790
Set type: gene signatures collected for Huntington's disease research
Resource: https://www.hdinhd.org/

Genes (65):
FIGNL1, CERT1, RASD1, CRB1, SNHG5, RAB8B, IP6K2, SNHG8, SYTL4, PPP4R2, PPP1R1B, RORA, CREBRF, EBF1, TULP4, SFMBT2, PALM2AKAP2, UBE2H, EPN3, RNPC3, UHMK1, CP, FNBP4, KLHL5, PAPLN,
PGGT1B, CABP7, LCN8, TTC22, PITPNC1, ANKRD37, CREB5, SOCS3, BBIP1, ASXL1, SHISA6, ANAPC16, INO80D, WDSUB1, PERP, PNRC2, GTF3A, ZNF182, ZFAS1, ARGLU1, MRAP2, SVIP, SMAD5, CDC42BPA, BOC,
BBX, RNF144B, TTC32, HS3ST4, UFM1, DOK7, IFIT3, CYP39A1, PDGFA, RC3H1, C1QC, PROX1, MORF4L2, PNPLA7, WDR26
